# CRCGN011_HEPG2_24H:C02

Organism: Homo sapiens
Source: Harmonizome dataset Carcinogenome Chemical Perturbation Carcinogenicity Signatures
Set type: small molecule perturbation
Association: gene-small molecule perturbation associations by differential expression of gene following small molecule perturbation
Measurement: gene expression by L1000 assay

dimethoxane 19.8 um perturbation at 24 h in HEPG2 (Carcinogenome)

Increased expression (34):
CXCL2 PPARG LCN2 IDE JADE2 SKIC2 MAP7 MYLK FRS2 TLR4 BIRC2 ADO SSBP2 P4HTM TGFB3 IKBKE FASTKD5 P2RX1 SYNGR3 COQ8A CCNF CHRNA9 ELL2 CTNNBIP1 RRS1
SYPL1 ZNF589 MFN2 TSPAN8 CGRRF1 FAM20B SHC1 CRYZ CTNNAL1

Decreased expression (35):
NT5DC2, HSD17B11, HSPB1, CCDC86, UGDH, TNFRSF21, KDM3A, LDHD, FGFR4, CNDP2, RFC2, TWF2, PCNA, TRAP1, GNAS, GRWD1, ALDH7A1, OXA1L, MACF1, ACLY, ATP6V1D, BUD31, NPDC1, ITGB1BP1, ZYX,
NR2F6, SMARCD2, AMPD2, YEATS2, CLIC3, CCDC85B, RTL8A, LIME1, TMEM243, DERL2
